Elagolix sodium_SW 900
Homo sapiens, Harmonizome dataset Tahoe Therapeutics Tahoe 100M Perturbation Atlas

Elagolix sodium perturbation in SW 900 cell line (Tahoe Therapeutics)

Set type: drug perturbation
Association: gene-drug perturbation associations by differential expression of gene following drug perturbation
Measurement: gene expression by RNA-seq

Increased expression (100):
FTH1 VEGFA STC2 MRPS6 P4HB RAI14 SLC2A3 P4HA1 HILPDA ZFP36L1 IGFBP3 NDRG1 CD109 ZCCHC7 PPP1R15A HSP90B1 DDIT4 PLIN2 TTC3 TMEM165 SLC5A3 HERC4 HLA-C SLC6A6 FOS
PIM3 FBN1 RFX2 GNPDA1 SRRM2 DYRK3 NFATC2 PLEC MMAB HERPUD1 MCL1 IL6 HDGF LIMCH1 AKAP12 SRP54 ESYT2 FAM193B VAC14 FOSB INTS6 AKAP9 UBN2 PAG1 RBPJ
CALR ZMIZ1 RAB6A BRD2 COG6 GPR176 TMF1 MAPK8IP3 CEMIP RNMT MINDY2 SIRT1 MAX TNRC6C RNF145 PKP2 NOTCH2 USP8 SEMA4A TTC19 XIAP PCMTD1 HLA-E COPS8 KAZN
EPAS1 DNAJB6 PDXDC1 GMCL1 SCFD2 RPS6KB1 POM121C TNKS2 IGF2BP2 CNIH3 CXCL2 ACADVL SF3B1 AOPEP MKRN1 MAP4K3 PRKAR1A CRTAC1 PALLD CTBP2 CHST11 SOD2 CNOT6L CAPZA2 RNF217

Decreased expression (100):
PTGS2 GAPDH NAMPT CYP1B1 ASPH ITGA2 FNDC3B ITGA1 OSMR TMEM156 HIF1A MT2A EXT1 HSP90AA1 SQSTM1 CANX HLA-B GLIS3 SYT1 FN1 DCBLD2 HNRNPA2B1 HMGA2 VIM STAT1
RPL26 CD44 SMYD3 VCL CENPF ETV1 MAP1B FNBP1 PELO GBE1 TOP1 PTK2 TPT1 RPL23 B4GALT5 IFI16 MCTP2 NFE2L2 TMSB10 IFI27 NRP1 YWHAZ RPL9 EREG ENO1
DDX5 RPS24 FOXP1 NAP1L1 CALM2 PRRC2C OGA MBD5 ATXN1 ZNF292 MKI67 MAP4K4 TPI1 KLHL5 SPRED2 TBC1D8 S100A6 RBM39 DST TFPI NPM1 ETV6 PKM CAB39 CTNNB1
TRIO ELL2 SMAD3 NRG1 PARP14 ACTN4 TAS2R14 ARID4B SVIL RPS21 RPL12 SPRED1 PDE4D PGK1 HSPA5 ZBTB20 LRMDA RPL35A YWHAB RRBP1 IL6ST SLC20A1 TGFA ASPM ZC3HAV1
